Organism: Mus musculus
Source: Enrichr library RNAseq Automatic GEO Signatures Mouse
Set type: genes differentially expressed between conditions of a GEO RNA-seq study

Up-regulated or higher (250):
Mprip, Cic, Celsr1, Fasn, Pdgfb, Zbtb17, Mthfr, Tigar, Icmt, Get4, Castor2, Bap1, Rangap1, Psmc4, Tmed2b, Rhbdf2, Cd2, Nudt17, Psmb8, Mgat4b, Psmd4, Csnk1g2, Map9, Rcc1, Mid1-ps1,
Trim71, Cerk, Csrp1, Got2, Hras, Map3k6, Spidr, Coro1c, Dagla, Afg3l1, Eif6, Slc17a7, Pgls, Sall2, Pik3r2, Mad2l2, Zfp628, Thbs1, Phldb1, Mid1ip1, Sae1, Inf2, Bag5, Plekhm2, Kif3c,
Pcif1, Ttll12, Notch1, Aatf, Gbf1, Ints1, Ei24, Smarca4, Trabd, Wdr5, Katnb1, Ap1b1, Prickle1, Plec, Rnps1, Gtf2f2, Zdhhc15, Usp39, Psmd2, Pja1, Stk32c, Grin3b, Rhebl1, Macroh2a3, Rbbp5,
Isyna1, Noc2l, Plxnb2, Dync1h1, S100a4, Ipo13, Rps6kc1, Amd1, Tyk2, Ptpa, Mrps12, Mapkbp1, Klhdc10, Nup188, Camkk1, Tex261, Mre11a, Ndufa11, Tmem160, Myg1, Pcdhgb2, Cdkn1a, Nudcd3, Bcr, Aamp,
Ttc4, Dnmbp, Cib1, Kcnh4, Nab2, Ddx54, Akap1, Stat5a, Scap, Nphp1, Gfod1, C2cd2l, Lrp12, Pdp2, Poglut2, Nomo1, Tedc1, Gpat4, Poll, Hmga1, Slc20a1, Cep104, Rgs12, Atf6b, Aaas,
Lman2, Uck2, Ddb1, Akt2, Ppp6r1, Rbm28, Opa3, Pex14, Ncapd2, Piezo1, Nfix, Rtf2, Map1s, Meak7, Chmp6, Babam1, Mad1l1, Vps37c, Kat14, Zfp703, Ddx49, Sars1, Egr2, Sil1, Ckmt1,
Cirbp, Rab23, Trp53i11, Grwd1, Rmdn3, Itpripl1, 4833439L19Rik, Rrp12, Map3k4, Ptms, Wdr62, Pygo2, Kmt2d, Mapkapk2, Esyt1, Frey1, Ndufb9, Wdr6, E2f2, Bad, Tvp23a, Apobec1, Ptp4a3, Ccne1, Uhrf1,
Pidd1, Ahi1, Phc2, Srm, Hmgxb3, Pnkp, Dnajc27, Ampd2, Cnn3, Gtse1, Bdh1, Lck, Gm15387, Nme1, Ccnd3, Zfp94, Psme3ip1, Dnm1, Pld3, Nudt22, Recql5, Mllt1, Pop5, Rnf180, Angel1,
Rpl18, Llgl1, Herc2, Ece1, Akt1, Ccar2, Tap2, Pcnx3, Trak2, Cdc34, Pkd1, Lsm7, Srp54a, Crmp1, Git1, Usp31, Rrp8, Rtl6, Slc39a14, Lmf2, Gm8428, Sipa1l1, Psme2, Cad, Myo18a,
Tmem81, Pa2g4, Prmt2ip, Gm10797, Plod3, Abcf2, Pkp3, Cbx6, Aco2, Thoc6, Banf1, Map2k2, Cyc1, St6galnac4, Cdyl2, Ccnb1, Zfp219, Psmd3, Cactin, Fig4, Psrc1, Agap3, Ptgfrn, Sipa1l2, Abca2

Down-regulated or lower (250):
Abhd17b, Acvr2a, Adgrv1, Adora2b, Alms1, Alox8, Amd2, Ankib1, Ankrd44, Ankrd49, Arfgef1, Atxn1, Auh, AW549877, Bbx, BC023105, BC094916, Bltp3b, Bmi1, C130073F10Rik, Carf, Casd1, Cat, Ccdc122, Ccdc186,
Ccng1, Cd28, Cd48, Cdc50a, Cdk15, Celf1, Cfap97, Cops2, Cpne1, Crebrf, Cstf2, Cul4b, D3Ertd751e, Dipk1a, Dipk2a, Dnaaf4, Dnttip2, Dram2, Emb, Entpd1, Epas1, Fam8a1, Fbxo30, Fcmr, Fech,
Fndc3a, Gatc, Gbp7, Gcc2, Gm10563, GM10718, Gm11346, Gm11410, Gm11512, Gm13340, Gm13423, Gm14593, Gm14648, Gm15682, Gm16204, Gm18829, Gm2026, Gm26983, Gm28438, Gm42672, Gm4767, Gm4962, Gm8752, Gpc6, Gpcpd1,
Gpkow, Gpr137c, Gpr155, Gpr171, Gpr183, Grin2b, Gucy2e, Gxylt1, Gxylt2, H2bc21, Hat1, Hilpda, Hipk2, Hsp90aa1, Icos, Ids, Ifi206, Ifi209, Ifi213, Ikzf3, Ipmk, Kctd12, Kdm5a, Klf2, Klf3,
Klhdc2, Klrb1f, Larp4, LHFP, Lrif1, Lrtm3, Maf, Man1a, Marchf7, Marcks, Mcl1, Med21, mt-Atp8, mt-Co1, mt-Cytb, mt-Nd1, mt-Nd2, mt-Nd3, mt-Nd4, mt-Nd4l, mt-Nd5, mt-Nd6, Mxd1, Myo6, N4bp2,
Nadsyn1, Ncmap, Ncoa4, Ndufs4, Nek6, Nemp2, Nfe2l2, Nhsl2, Npm1, Nus1, Otud1, P2ry10, Paip2, Pak2, Pals1, Paxbp1, Pcp2, Pde4b, Pik3ca, Pim2, Plcb4, Plscr1, Ppif, Ppp1r2-ps4, Pramel5,
Prr11, Ptpn2, Ptprc, Ramacl, Rap1a, Rb1cc1, Rbl2, Rbm47, Rbmx, Rhox8, Rnasel, Rnf149, Rora, Rorb, Rpl22l1, Rsbn1l, Rsl1, Rsl1d1, Rsph3a, Runx1, S2bpcox16, Satb1, Selenop, Senp7, Sertad4,
Sesn3, Wbp4, Sft2d1, Siah1a, Sirt1, Slamf6, Slc13a4, Slc26a11, Slc43a1, Slc6a4, Slc72a1, Slfn8, Snapin, Snx5, Sp110-ps1, Srek1ip1, Ssr3, St8sia6, Stk24, Stx19, Suco, Synj1, Tab3, Taf13, Taf9b,
Tbc1d4, Tceanc, Tfpi, Tha1, Timm21, Tlk1, Tmed5, Tmem156, Tmem170b, Tnfrsf26, Tpp2, Trim23, Ttc7b, Ubxn8, Ufl1, Umad1, Usp15, Usp45, Uvssa, Vamp3, Xlr4c, Xpa, Yod1, Zdhhc20, Zfp120,
Zfp169, Zfp260, Zfp322a, Zfp386, Zfp395, Zfp456, Zfp58, Zfp597, Zfp654, Zfp661, Zfp704, Zfp729b, Zfp738, Zfp770, Zfp788, Zfp87, Zfp874a, Zfp935, Zfp937, Zfp955a, Zfp984, Zhx1, Zhx2, Zpbp2, Zwint

Gene set: 27 Allergic Helper-2 Cell-Associated GSE77105 1
Study: GSE77105
